CPC014 HA1E 6H-s1152-10.0
Homo sapiens, Enrichr library LINCS L1000 Chem Pert

Set type: genes differentially expressed after treatment with a drug or compound
Resource: https://clue.io/

Up-regulated or higher (58):
ABCA4, ABCB6, ACAA2, ADCY2, ADH5, AP3S2, ARFRP1, ASRGL1, ATP2B1, C2CD5, CA4, CAPRIN1, CBLL1, CCNB1, CDC27, CDH3, CDK19, COL8A2, COPS8, CPN2, CRIM1, DGAT1, DOCK9, DYNC2LI1, DYRK1B,
ECD, EIF1AX, EXT1, FAM149B1, FERMT2, GABBR2, GATA2, GRID2, H2BC8, HDAC6, HUNK, HUS1, IGHM, IL13RA1, IL16, KCNK5, LDHC, LSM14A, MAP2K2, MICALL1, MNAT1, MTMR7, NCR3, NPEPL1, NR0B1,
NUBP2, PLCE1, PLSCR2, PPP1CA, RBM15B, SNCA, SPINK2, TRIM13

Down-regulated or lower (16):
- ARHGAP15 (Rho GTPase activating protein 15)
- ATP8B2 (ATPase phospholipid transporting 8B2)
- BNC2 (basonuclin zinc finger protein 2)
- C1orf54 (chromosome 1 open reading frame 54)
- DNAH3 (dynein axonemal heavy chain 3)
- GOLGB1 (golgin B1)
- HSPH1 (heat shock protein family H (Hsp110) member 1)
- KDELR2 (KDEL endoplasmic reticulum protein retention receptor 2)
- MAPKBP1 (mitogen-activated protein kinase binding protein 1)
- MELK (maternal embryonic leucine zipper kinase)
- PIK3R3 (phosphoinositide-3-kinase regulatory subunit 3)
- PRL (prolactin)
- TUBB6 (tubulin beta 6 class V)
- ZNF821 (zinc finger protein 821)
- ZNF862 (zinc finger protein 862)
- ZNF91 (zinc finger protein 91)
